# 24hr amitriptyline

Organism: Rattus norvegicus
Source: Enrichr library TG GATES 2020
Set type: genes differentially expressed in rat or human cells and tissues after a compound
Resource: https://toxico.nibiohn.go.jp/english/

Genes (154):
Abcc3, Acot4, Acsm2, Akr7a3, Aldh1a1, Por, Arhgap11a, Aspm, Aurka, Aurkb, Birc5, C2h4orf46, Ca3, Ccna2, Ccnb1, Ccnb2, Ccnf, Cdc20, Cdca2, Cdca3, Cdca8, Cdkn2c, Cdkn2d, Cdkn3, Cenpq,
Cenpw, Cers6, Cks2, Cmtm6, Cpsf6, Cryl1, Csrp1, Ctf1, Cyp3a23-3a1, Cyp4a8, Cyp8b1, Dact2, Dhfr, Dlgap5, Dusp1, Ect2, Efna1, Egr1, Elovl6, Ephx1, Esm1, Fabp5, Fasn, Flna, G0s2,
Gadd45g, Gas5, Gck, Gde1, Glyatl2, Gpam, Gpt2, Gsta3, Gtse1, Hamp, Herpud1, Hes1, Hmgcr, Hmmr, Hnrnpa1, Hsdl2, Hsph1, Id2, Incenp, Inmt, Iqgap3, Irs2, Itgb3bp, Jun, Kif11,
Kif20a, Kif22, Kifc1, Klf3, Knstrn, Krcc1, Cdk1, LOC684841, Lpar6, Lrp5, Mad2l1, Mafb, Mki67, Myc, Dtnb, Ndufaf4, Nr0b2, Nr1d2, Nuf2, Nusap1, Olr59, Parpbp, Pip4p2, Pklr, Pla2g12a,
Plk1, Ppcs, Ppp1r3b, Prc1, Prcp, Prmt2ip, Prpf4b, Psma7, Pttg1, Pus3, Racgap1, Rbm15, Ripply1, Sapcd2, Saxo6, Scd, Shcbp1, Ska1, Skil, Slc13a3, Slc16a12, Slc22a23, Slc22a5, Slc2a5, Slc30a1,
Ca1, Slc6a9, Slc9a6, Slco1a4, Snx10, Spc24, Spc25, Stac3, Tacc3, Tmcc2, Tmem144, Tnfrsf9, Top2a, Tprn, Trim59, Tspo, Tstd1, Tstd3, Tubb5, Tubb6, Ube2c, Ube2t, Ugt2b1, Usp2, Vav2,
Wipi1, Zbtb1, ZFP750, Zfp958l1
